# Coumarin-111 mg/kg in Corn Oil-Rat-Bone marrow-1d

Organism: Rattus norvegicus
Source: Enrichr library DrugMatrix
Set type: genes differentially expressed in rat or human cells and tissues after a compound
Resource: https://ntp.niehs.nih.gov/drugmatrix/

Up-regulated or higher (313):
Adgre5, Adora3, Akr1a1, Alas2, Alox15, Alox5ap, Ankrd52, Anp32e, Arap1, ARD1, Arrdc1, Asns, Atad1, Atosb, Atp13a1, Atp1b3, Atp5f1d, Atp5mc2, Atp5mc3, Atp5po, Atp6v1c1, Baat, Bach1, Banf1, Bckdk,
Bloc1s2, Bnip3l, Bola3, Brd2, Bsdc1, Btg2, C1qa, C1qb, C1qc, C5ar1, Canx, Capn15, Cd36, Cd37, Cd48, Cd53, Cdc25b, Cdc42, Chd3, Chst10, Clcn1, Clk2, Cmpk2, Cmtm7, Cnppd1,
Cnpy3, Copb2, Cops6, Cops9, Cox18, Creg1, Csde1, Csrp1, Ctbp1, Ctcf, Ctla2a, Ctsd, Ctss, Ctsz, Cxcl12, Cyb561a3, Cyb5a, Dazap1, Dctpp1, Dek, Dennd4b, Dhrs11, Dnmt1, Dnpep, Dusp2,
Ebf1, Eif2ak1, Eif2s1, Eif2s2, Eif3g, Eif4ebp1, Erp29, Fam89b, Fbxw11, Fcf1, Fcgr3a, Fcna, Fech, Fermt3, Fgf9, Gapvd1, Gars1, Gdi2, Git2, Gldc, Glod5, Gpnmb, Gtpbp2, Gypc, Hacd2,
Hck, Hdac1, Hdgfl2, Hemgn, Hipk1, Hk1, Hmg20b, Hmga2, Hmgb2, Hmgn3, Hmox1, Hnrnpa1, Hnrnpf, Id3, Ifit1, Il2rg, Inhbe, Irf7, Irf9, Isy1, Jade1, Kansl2, Kel, Kgd4, Kifc1,
Pnp, Kmt5a, Kmt5c, Lamtor1, Lbr, Lgals3bp, Lilrb4, Limd2, LOC100910973, LOC120101643, LOC682398, Maf1, Mag, Marcksl1, Mbd3, Mdc1, Med23, Mgp, Micos10, Minpp1, Mob1a, Mpp1, Mpst, Mrpl17, Mrpl18,
Msrb1, Mylk2, Myo1g, Nap1l4, Nedd4, Nherf1, Nlgn2, Nop53, Notch2, Npm1, Nptxr, Nudt21, Numa1, Pabir1, Pcna, Pdcd6ip, Pecr, Pgap6, Pgls, Phospho1, Pias1, Pilrb2l2, Pip5k1c, Plac8, Pmm2,
Pnrc1, Pnrc2, Pole4, Polr1h, Polr2c, Polr2g, Polr2i, Ppm1a, Ppp1ca, Ppp1cc, Ppp1r18, Ppp1r9b, Ppp2r1b, Ppp3ca, Prc1, Prdx1, Prdx2, Prkd2, Prph, Prr14, Psma1, Psma5, Psmb10, Psmb7, Psmc1,
Psmc4, Psmd13, Psmd3, Psmd4, Psme1, Ptp4a3, Ptpn7, Ptprj, Pttg1ip, Puf60, Rab11b, Ralbp1, Raly, Rb1, Rbm8a, Rfwd3, Rfx7, RGD1561181, Rgs19, Rnf10, Rnf114, Rnf5, Rnf7, Rnps1, Rpl10a,
Rpl12, Rpl39, Rpl6, Rps10, Rraga, Rsad2, RT1-Da, S100a4, S100a9, Sae1, Samd9, Sars1, Scoc, Sdhb, Selenop, Selenow, Septin1, Serp1, Sert1, Sf3b2, Sft2d1, Sh2b1, Slc25a3, Slc29a3, Slc3a2,
Slc48a1, Slc4a1, Slu7, Smad5, Smc3, Smim14, Smox, Snrpa, Snx3, Sp110, Sp140, Srrm1, Srsf11, Srsf5, Ssbp3, Ssna1, Ssrp1, Stat2, Stmp1, Sumo3, Supt16h, Swi5, Syk, Tacr1, Taldo1,
Timm13, Tk1, Tmbim6, Tmem14c, Tmem176a, Tmem256, Tnfsf12, Tob2, Tor1aip1, Tpm4, Tpt1, Trak2, Tram1, Trappc2, Trim28, Triobp, Trrap, Tspan8, Tuba1b, Tubb4b, Tubb5, Txn1, Ube2l6, Ubqln4, Ubr4,
Ucp2, Uqcrc2, Vcam1, Vps29, Vps36, Vps51, Wbp2, Wipf1, Ypel3, Ypel4, Ywhag, Zfp384, Zfx

Down-regulated or lower (287):
Afg3l2, Ggh, Sec11a, Anxa1, Eef1b2, Sh3bgrl3, Cops2, Churc1, RGD1564906, Amfr, Memo1, Tceal8, Atp6v1a, Ezh1, Ca2, Spcs3, Gclc, Plbd1, Tcp11l2, Ndufb7, Calm2, Npy, Cblb, Mta2, Id2,
Ccni, Hnrnpu, Gbe1, Ube2j2, Qki, Kcna2, Rsl1d1, Popdc2, Stt3b, Trim27, Uqcrh, Tmcc2, Arl6ip5, Pmpca, RGD1565157, Dync1i2, Tfrc, Zup1, Rps3a, Ptpn11, Ube2b, Tcp1, Ubr7, Ddx39a, Rfc3,
Cdr2, Ptpn6, Slc35b3, Ilk, Rasa3, Zc3h15-ps3, Tagln2, Jchain, Tbca, Tmem50a, Bpgm, Carhsp1, Derl1, Prg2, Lcp2, Rfc1, Clk3, Coxfa4l3, Rpl29, Glul, Ldhal1, Mier1, Rnaset2, Hmgn1, Diaph1,
Mknk1, Slc7a7, Sertad2, Nme2, Cfl1, Snrnp27, Arrb2, Top1, Serf2, Vsir, Vwf, Sec23b, Casp2, Lyz2, Stmn1, Rps15, Fgl2, Brk1, Ostf1, Emb, Col1a1, Slc30a9, Asb8, Tmem183a, Guk1,
Ubl3, Pts, Exoc3l4, Use1, Lcn2, Tgoln2, Rab6a, Eif4e, Hnrnpm, Hypk, Ciao2b, Acta2, Ndufv2, Arl8b, Sod2, Krcc1, Ip6k1, Kdelr2, Psma2, Mki67, Rbbp7, Racgap1, C1h9orf40, Syvn1, G3bp2,
Cr1l, Cdv3l1, Mkrn1, Gpsm3, Hprt1, Rps7-ps20, Cenpt, Stk10, HIAT1, Lrg1, Nomo1, Mfn2, Cltc, Pgk1, Sparc, Hp, Lcp1, Cdc45, Ybx1, Rpsa, Mmp9, Clta, Gripap1, Rbm3, Ap1s2,
Arhgdib, Urod, Rps6, Galnt2, Commd8, Uba2, Auh, Egln1, Ptpn18, Vdac3, Hmgb1, Akap17a, Ptpa, Nap1l1, Mrfap1, Pacc1, Rpia, Wdr1, Irak1, Sec22b, Cib1, Fen1, Zfp638, Son, Hmbs,
Igfbp5, Lig4, Atp6ap2, Psmb4, Tacc3, Rilpl2, Trpm7, Chordc1, Lsp1, Flna, Arl2bp, Manf, Pdlim1, Cndp1, Prf1, Snrpel1, Tm9sf1, Cic, Hspa5, Tnfsf13, Rbm10, Xpo7, Vim, Rbm39, Marchf6,
Atp5f1c, Atp6v0b, Khk, Rnf130, Dnajc9, Ran, Pgam1, Rsbn1, Nfe2, Ccdc126, Farsb, Hnrnpk, Atg12, Lgals3, Nek9, Ceacam1, Rbis, Tsc22d4, Rps17, Usp32, Prpf38b, Btf3, RGD1563521, Selenof, Usp33,
Ankrd13c, Rps5, Rnf139, Tmed9, Sod1, Spop, C1qbp, Prpf39, Snw1, Zfand6, Haus4, Ybx3, Nptn, Gadd45a, Rps8, Atp5f1a, Cnot10, Pcbp1, Gsta2, Psmc2, Arl4a, Hif1a, Eif3h, Cnn2, LOC690109,
Rpl32, Cdca4, Pip4k2a, Selenoh, Lrba, Rbm17, Brox, Acyp1, Mmp14, Tardbp, Dstn, Rpl35a, Vps4a, Eri1, Wdr13, Gmfg, Rps11, Ttc13, Hspe1, Gda, Os9, Cox5a, Acsl4, Rps20, Serbp1,
Eif5b-ps1, Fbxo9, Prr13, Snrpb, Luc7l2, Ewsr1, Clpx, Prps1, Med24, Smap2, Dnaja2, Cdc50a
